Set: HD Down-Regulated Genes In Human Prefrontal Cortex PMID29375298
Species: Homo sapiens
Database: Enrichr library HDSigDB Human 2021
Study: PMID:29375298
Set type: gene signatures collected for Huntington's disease research
Resource: https://www.hdinhd.org/

Genes (1099):
AGBL4, LYSMD4, PGAM1, ATP5F1B, BACE1, RUFY2, TECTA, HOMER2, CAMK2D, FAM219A, UBE3C, SMIM10L2A, RTN4, WSB2, KCNH1, STAC2, CYRIB, CORO2A, TUBG2, SVOP, PRKCZ, GDA, FECH, NBEA, TMC3,
ZNF324, SMYD2, ESYT1, HMGXB3, PTPRN2, AP4S1, KCNQ5, GLT1D1, KIF3A, CBLN4, RNF121, MMP24, ACTR1B, ATP8A2, GLCE, CLCN3, EXTL1, NME5, G3BP2, NRBP2, POLR1G, DCLK1, SMIM10, CNTN6, ARL4C,
TMEM163, INPP5F, RUFY3, PTPRS, LRRC49, RANBP17, NRXN3, RGP1, PCDHAC1, LRRC4, CYP4A22, EPM2A, ZNF696, NXPH2, REPS1, KCNK1, SCFD2, HAPLN1, OTUB2, TRPM1, ZKSCAN4, NOL9, NPTX1, CABLES2, SLC12A5,
COX15, LANCL2, METTL2B, GSR, TTYH3, NOS2, CACNA1G, MDH1, LNPK, AMIGO1, LYNX1-SLURP2, GABARAPL3, SNAP91, NUAK1, TMEFF2, BCKDK, APEH, GAS7, FAM90A9, MAPRE2, ZNF382, SNX12, DMXL2, NRN1, ARK2C,
FAM90A14, DDHD1, SLC27A4, NEMP2, DUBR, NXPH3, FNDC5, GPCPD1, NORAD, ACTR10, FOCAD, KRT40, SLC6A5, TMEM151B, ARMCX5-GPRASP2, ADAM11, CLCN4, NIPSNAP1, RELL2, FAM90A27P, FJX1, DYNC1H1, CLDN16, METTL2A, ABCC1,
KIFC2, RTN1, CDRT4, AZIN2, YEATS2, ZNF169, FAM168A, TSR1, MSH2, MAP7D2, AKAP6, ESRRG, SMPD3, EPHA3, LMLN, ST6GAL2, AACS, FBXO9, SPRING1, ADAT1, LARP4B, TRIM46, CAP2, ATP1A3, WDR37,
PARN, SCN2B, TMEFF1, ALDH1A3, APP, UBE2N, AHNAK2, ADGRB2, NTN4, SIRT5, CCDC177, SMIM10L2B, AGO1, HAPLN4, EML6, KCNV1, GPR158, SYNDIG1, TRIM32, CACNB1, DHX33, LSM14B, GPR45, TTLL11, CALM1,
LMOD3, PEG3, NUDCD3, DOLK, ARHGAP44, SLC35A2, MAP3K9, TMEM38A, HPS6, TANGO6, AGK, UNKL, CDKL5, STXBP1, RAB3B, RTP1, DNAJC5G, DPH2, FRMPD2, ZFP64, SLC4A8, EOLA2, ATP6V0E2, CRPPA, TTC9,
CAMKK2, FAM90A18, ADRA2A, PRUNE2, CHP1, SUMF2, VPS53, SLC8A2, RGS4, TIMM23, SREBF2, PAK1, ALPP, PGAM4, AQP11, RPS6KL1, NDUFS1, WNT1, ERICH6B, IARS1, UBP1, COPG1, HECW1, RIC3, KRT83,
OLFM3, FAM90A8, FGF9, BRCC3, ANXA6, CACNA1S, FAM86B2, FGF13, TRPV6, RNMT, GALR1, ARPP19, HYOU1, RSRC1, DAGLA, KALRN, ATRN, GPRASP2, NDRG3, COX10, DNAJC6, EIF4E3, CLSTN3, EXTL3, HTR2C,
SUGP2, FAM86B1, ADRA1B, PLPPR4, LRRC20, TRIM37, LETMD1, PAK6, ORC3, TTL, RALGPS1, LRRC28, OR1F2P, ATP2A2, SHISAL1, OSBPL3, DHCR24, NUTM2F, ATP2B2, USP4, AGMAT, STYXL2, EXOC6B, OR2W3, ATP6V1A,
STX1B, KIFAP3, PPM1L, IKBKG, TVP23A, UNC13A, MAS1, HIVEP2, CD47, SLC35B4, SFXN2, KCNJ9, GPHN, THEMIS, SKIDA1, AARS2, RNF14, SLC30A9, GABRG3, MYO16, FAM90A16, HS3ST5, TAB3, DET1, DPP4,
CDH22, OCA2, EPHB2, QRFPR, VPS50, EIF4G3, SLC17A7, TMEM132D, SYT4, MLLT11, TMEM179, IGFBPL1, ATG16L1, PPME1, NAV3, MANSC1, NDRG4, CIAPIN1, STX1A, MFSD6, CCDC85A, KNG1, MTR, TOX4, BTRC,
UNC79, TNIP3, ASTN2, GON4L, CCDC148, MYCBPAP, NSF, MSANTD3-TMEFF1, NICN1, SIAH3, PIAS2, YWHAG, SLC7A14, NAP1L5, REPS2, PROKR2, VPS41, RNF26, PRLHR, EPS15, ICA1L, FRMPD4, PCYOX1L, RHOF, TFCP2,
WDR88, RETSAT, SH3RF1, TRAM1L1, COL24A1, TMEM127, ADD2, MYADM, RUSF1, YLPM1, TOMM70, MAL2, HS6ST2, TBC1D10C, DNAJC16, BCL2L2, GALNT17, KIF3B, KRT5, ZNF512B, FBXW2, RITA1, PTCHD4, DTX4, OPCML,
VPS8, PDE1A, SSPOP, ZKSCAN3, CA10, FAM131A, DNAJC18, GARNL3, CAPRIN2, ARHGEF9, RAB6A, MIAT, RFC3, HUNK, SAMD15, DNAJC27, VWA7, IQSEC3, PMS2, PRSS16, CALN1, ARL13A, NRCAM, HECTD4, EAF1,
SORL1, PRKCB, SPHKAP, SV2B, BICDL2, VTA1, XKR4, ZNF841, INTS3, GRIK3, AMN1, UBFD1, GRM3, FKRP, ATP9A, WDR47, RTN3, KIAA0319L, VEZT, PNPLA3, FAM90A13, LONP2, PCDHAC2, KIAA0319, GRIN2A,
NPY5R, MTMR7, FAM234B, MAGEL2, PAQR9, ZFP2, PRMT8, MYO5A, SLC35D4, FKTN, BPNT2, AREL1, KLHL10, CDK14, MTCH2, GSTA1, PLAGL1, TOMM40L, LMTK2, STRIP2, DCTN1, SNAP25, MRPS27, RAP1GAP, RNFT2,
GCNT4, SUSD4, PITPNA, DHX57, REEP1, LURAP1, DOCK3, CHRNA2, POLR3B, CEP41, RAB6D, STEEP1, SCLT1, ATP2C2, CYRIA, ERC2, CLCC1, GRIPAP1, PCP4L1, COL19A1, MRPL30, NTPCR, MAPT, PSME3, PSPC1,
SLC25A17, TRIM66, PRMT6, FRMPD2B, ANKRD52, SGIP1, LRFN3, CCDC33, METTL8, TBC1D30, CCDC71, SLC9A6, ST8SIA5, USP13, MNMIP1, UCK2, SYT1, SLC30A3, TNFRSF11A, TSPYL5, SLC39A10, ULK2, TMEM198, CALM3, SEMA5B,
PDZD7, POLR3A, NUTM2B, NEK2, KATNAL1, OPA1, MYT1L, CORO2B, PFKFB1, NLK, SLC23A2, FAM90A26, NT5C1A, EIF4E, RIMKLA, ARHGAP20, RASGRP1, DCX, DLGAP1, TPBG, MAGEE1, PSMB2, COA7, RNF157, GSTA5,
SLIT3, RYR2, SLC6A17, TMEM8B, PLCB1, GNPTAB, GDAP1, RAP1GDS1, SYNJ1, NKAIN2, IQANK1, NUTM2E, STMN2, PRPS1, FAM90A15, ALDH1A1, UBLCP1, DRC2, FAM90A7, PACSIN1, FAM90A12, NOVA1, F7, RNF112, RAB11FIP4,
NECAP1, PJA2, CADPS, RIT2, TASP1, NDFIP1, NETO2, NPFFR2, PAFAH1B1, TMEM177, GPD1, SGTB, MIR9-2HG, FRG2C, FHIP1B, FAM90A22, WDR31, MFN1, DIABLO, NALCN, YY1AP1, ASB8, MYH10, KCNQ2, ANKRD29,
TIMM8A, CNTNAP1, SERTAD4, OSBP2, GPR107, SBNO1, PDF, SOST, NEFH, SDAD1, PCSK1, STK39, QTGAL, GGT7, PLEKHD1, FBXL20, PFN2, PCDHGC5, FAM90A24, TRIM9, ZNF324B, SLC25A40, ANAPC7, NAPB, KLHL14,
ABCG4, TPPP, ITIH4, NPHS1, ARMCX3, CYP4A11, VLDLR, HIPK4, RAB40C, OSBPL10, BUB1B-PAK6, HMGCR, HDHD2, CEP170B, TDRKH, TARBP1, CLEC2L, KCNIP3, APBB3, ACLY, NUP93, SCN2A, NIPAL3, MAP1B, ABI2,
LGI2, P2RX2, MCHR1, NUTM2G, RXFP1, HNRNPA0, ABCD2, TYRP1, KIRREL2, TNFRSF21, PXMP4, PLEKHB2, TMX4, GOT1, GRIN3A, SERAC1, ZYG11B, NPTXR, MGAT5, FRG2B, FTO, MADD, ELMOD1, SPTSSB, EEF2KMT,
ADAT2, PPP2R2B, ATP12A, CCDC184, NEK10, ABCC12, STRADA, AGTPBP1, RHO, FANCA, PHF24, SCPEP1, BYSL, HTR6, SDHC, SPRN, CD99L2, ADTRP, MPL, ATL1, SLC8A3, RBFOX2, LINGO1, TRIM45, ZNF449,
POLR1A, SV2C, MANEAL, CDK16, SMIM17, DESI1, TMEM169, NDST1, RAB3C, CDK5R1, EFCAB11, BECN1, AVIL, SLC16A6, ZNF707, LAPTM4B, ENO2, CDH12, CHRM2, ZNF839, KCNK10, TUBA1B, FOXRED1, FAM131B, TMEM121B,
PHTF1, RCCD1, FBXO16, FAM156B, HSD3B1, PRDM2, DIRAS2, BMPER, FAM90A17, FREM1, MSTO1, MAP3K12, LRRC75A, PI4KA, CEP83, TRMT9B, CRYM, SLC6A7, SLC25A16, TRANK1, PPP2R2C, ANKS4B, FILIP1, FNDC4, CYFIP2,
SAMD12, MPPED2, TMEM229B, PPM1E, RAB36, ADRA1D, SLITRK1, AGPAT1, KIF24, RPH3A, NEFM, EOLA1, NR1I3, PHF7, SYNGR4, CREG2, PCNX2, AGPAT3, EPHA10, DDHD2, EPB41L3, FICD, NRG1, EID2, NUTM2A,
SRRM4, IFT54, LCLAT1, CCKBR, HMGCS1, WDR77, EPHA5, USP22, FAM90A5, EMC1, NEUROD6, TLN2, ACSL6, IL12RB2, ZNF398, ACTN2, TUBB2A, AMER1, TENM4, MEAK7, STIM1, TUBG1, EXOC8, RAB6C, SLC16A14,
GDPGP1, BRSK1, GALNT11, CALHM1, CDKN3, GPR173, FBLN7, PRRT3, RNF31, LARP1, HACE1, FOXJ3, TRPC1, EFR3B, ZDHHC23, SLC9A3, NIPA1, DNAJC11, HERC1, CYP26B1, PPM1H, DTWD2, MMACHC, GRM8, PCYT1B,
ARHGEF2, CEP68, GABARAPL1, ADSS2, RCAN2, VIPR1, SV2A, RCOR2, ZFP28, SEC14L5, UBE2NL, ALPI, ALG12, DGKQ, ZNF239, LRRC8B, FBXL2, SUSD1, OR1F1, RPGRIP1L, SCOC, SCN3B, CDH8, FRAS1, KCNA1,
POP1, COL11A2, NRIP3, LIMK1, LDB1, DNAH1, ATR, SEH1L, GSTA3, EFCAB6, MYO15A, MAGI3, FLRT1, AP1S3, LANCL1, SNX4, SYT11, DYNC1I1, SCN5A, NUP155, CLTC, SLC7A4, AP3M2, SCRN3, STUM,
CNNM4, DNAAF9, PDCD11, SLC9A8, ASB16, CCDC60, ATP1A1, DOP1B, GRK1, H1-7, ETV5, HGSNAT, ITFG1, INA, KCNH4, BBS5, LRTM2, SCN4B, CES4A, MBTPS2, OTOGL, SLC24A2, NAA40, SLC34A3, COPS7A,
CIP2A, PPP3CB, RTL6, GLTPD2, TM6SF1, LYNX1, FAM90A10, NECTIN1, NREP, SLC20A1, ACAT2, GPR61, PAK5, RGS8, VSNL1, PIGZ, ALDH1B1, FAM90A23, BICRAL, ADAM23, TECPR1, MYOZ3, ATP1B1, BRINP1, CHRNB2,
FAM156A, HCRTR1, COX11, FAM90A20, MPP2, SIDT1, PIGS, RIMS3, VAPB, GABBR1, COQ6, DHDDS, TIMM23B, SLC38A7, MED14, PKLR, PAX7, TRIM36, ZNF836, RAB9B, SEC61A2, SLC39A9, ALPG, SEZ6, VSTM5,
ARMCX4, ABCF3, PRKCE, PTCD2, TCP11L1, DENR, LRPPRC, GPR85, PPP3R1, CMTR1, STAM, KCNS2, THNSL1, SLC35E3, RBFOX1, SRD5A1, DCTN5, FAM90A19, ADCY1, DYNLL2, CDS2, SORCS3, DZANK1, NLN, EXOG,
LRRC55, CES2, CCDC180, GSTA2, ATP6V1G2, PPEF1, FAM168B, CLSTN2, RMND5B, PNPO, MYLK2, LRRC24, PPP1R12B, PFAS, LARGE1, MAPK8, ETV1, NEU3, MRPS16, MTMR4, GLB1L2, ASTN1, VWC2, GRIA3, RAD51D,
PLBD2, ANK3, SRD5A3, MCM4, MOAP1, IQSEC1, CX3CL1, ARHGEF11, NCALD, TRMT44, MTCL1, DHX35, TOM1L2, PPP2R5B, SOWAHB, HR, FADS6, NAPA, PHACTR1, NMNAT2, SEMA3E, VAMP1, PTPN3, MED7, CHRM4,
DEPDC5, ZNF267, GAD2, NELL1, DLG3, IL36R, B3GALT2, TUBB3, HIF1AN, PCLO, NUTM2D, ARMC2, DNM1L, CLASP2, RNF44, ATXN7L3, ATP2B3, ELOVL6, SYNGR1, FSTL5, CHML, CCDC188, PFKM, TTPAL, CCSER2,
FBXW7, GTF2H5, RHOBTB2, KCNK4, CAND2, CDK5R2, FAM90A1, L2HGDH, APBA1, MTMR9, HSD3B2, PTPRR, EIF4H, TXNDC9, EPX, YWHAZ, CAMK4, KIF21A, GRAMD4, L3MBTL1, SMURF1, SLC60A1, RASGRF1, TUBB4A, OPN3,
CYP26A1, SLC35F6, RNF123, CACNA1D, TBC1D9, THPO, SLC25A15, STAU2, SCN8A, ROBO2, GPRASP1, CYP24A1, STXBP5L, CFAP61, SLC35F1, KLHL42, LPO, ATXN7L3B, MAPK9, SYT2, EXOC7, MASP2, RXRB, MLH1, FRG2,
EHD3, RAP1GAP2, KCNC3, VPS11, TRIM67, GFM1, FAM90A2P, CFAP263, LDLRAD4, GSK3B, KAZN, CDR1, BEND6, MARCHF4, COG1, GSKIP, DIRAS1, HSPA12A, CHRNB3, HECW2, RGS7, CYB561D1, KHDRBS2, MFN2
